Gene set: CPC006 PC3 24H-16-hydroxytriptolide-0.08
Species: Homo sapiens
Database: Enrichr library LINCS L1000 Chem Pert
Set type: genes differentially expressed after treatment with a drug or compound
Resource: https://clue.io/

Up-regulated or higher (258):
KHDRBS1, RBFOX1, TM9SF1, PNP, DNAJC6, NPR2, KCNQ1, KLHL20, ITGA2, CD68, IFT122, GOLGA1, AQP4, DCAF11, PTN, ARHGAP35, NUPR1, NRIP3, TCF12, NRG1, BBIP1, TFDP2, CCDC91, ABI2, THAP12,
GMFB, MTCL2, BLTP1, ZZEF1, THRA, UBE2C, IDH3G, VWA7, PSG3, PAX4, APRT, WFDC8, TALDO1, CYP2B7P, PPWD1, TGM2, IFI44L, NPY, PGGT1B, IGFBP6, PIN1P1, PROM1, APOE, ZNF407, CDC14A,
RAD50, HLA-DRA, ZNF492, GCLC, C6orf62, GABRA6, APBB2, TCP11L1, RTN3, COPE, ALPK1, TM6SF1, ITGB2, DPT, PDGFRA, RSU1, LMX1B, TMT1A, ATP2A3, CHAC1, ITPR1, ACD, PNOC, ZNF430, AKR7A2,
KRT10, ID4, NOTCH2, MIS18A, TEAD3, HUNK, ID3, APMAP, NOX1, LIG3, SDHAF3, PUF60, EDEM3, IDUA, HUS1, CYP51A1, ICAM2, MLEC, OCM2, KCND3, ATP6V0A1, LAX1, NPAS1, ADCK2, LAMB4,
AAK1, FAM234B, PRMT2, G3BP2, DDRGK1, ATP6V0A2, RNF39, LILRB3, HHLA1, INVS, ATP8B2, CCKBR, WNT7A, SRCAP, ITGB3, PKLR, NPAS2, C2orf68, TBC1D31, PDE4DIP, PACSIN3, TAF1A, MAP4K5, KCNK7, ART3,
HSPH1, CD55, NPRL3, PHC1, DSTNP2, ZNF451, CMTM6, IL12A, ZZZ3, FEN1, PTGDR, MRPL24, PPP2R3B, TSR3, KERA, KHSRP, PRR14, TADA3, ADAP1, ITGB6, PPFIBP2, IGFBP1, GM2A, AP2S1, LRRC75B,
ZNF132, TANC2, ARSD, TCF3, EPHX2, HAB1, DKFZP434A062, WSB2, GGCX, CDC45, MARS1, IGHM, CDC14B, WASHC3, SNX3, IL22RA1, ANO1, ATP1B1, NAV2, PIH1D1, ALDH3A2, CA9, PPIA, NRCAM, JUN,
PYY, ATP5MJ, IL13RA1, CD4, GRK6, AVEN, SUB1, DCSTAMP, YME1L1, HSPA1L, HSPB6, LAMP2, IDH3B, PCDHA10, CALHM2, NPR3, CREG1, RTCB, ANO2, TG, KCNA10, ESM1, DOCK6, ENPP1, CEND1,
WDR59, HSPA13, EN1, KDM4C, DNAAF11, RNF34, SOS2, SLC26A1, PAGR1, CLCN4, CRTAP, NR2E3, NOS2, REG1CP, ITCH, CEP104, ATXN2L, DNAJB2, OPRM1, CYP2E1, ATXN1, DICER1, CALD1, KCNA2, GTF2E2,
PLCB3, C2CD2L, AK4, NTRK1, ITGB5, CCND2, ABI3BP, IBTK, CACNA1C, CCDC30, SULT1E1, HLA-DQB1, MFNG, NOX4, NR4A3, NPHS1, MELK, ARHGAP33, CD24, KAZALD1, EI24, LAMC3, AGXT, KBTBD11, APOA1,
CADM4, OGT, ELF5, BABAM2, CASP6, NEU2, BCL7C, TAF4

Down-regulated or lower (166):
ABHD17A, ACHE, ACSBG1, ACTR2, ADAMTS12, ADAMTS2, ADGRB3, ADH6, ADM, ALMS1, ALX3, AMACR, AMMECR1, ANKHD1, ANKRD12, APOBR, APOC2, ARHGAP25, ARHGAP35, ARHGDIA, ARHGEF3, ARID4B, ARPP19, ASAP3, ASB1,
ASPHD1, ATF1, ATF7IP, ATP5PD, ATP6V0E1, AURKA, B4GALT4, BACE2, BACH1, BAHCC1, BCAT1, BCL2L10, BCR, BECN1, BHLHE40, BHMT, BIRC3, BLZF1, BNC2, C2CD2, CACNB1, CALML4, CAMLG, CAMSAP1, CBS,
CCDC106, CCDC144A, CD47, CD6, CD81, CD84, CDC14A, CDC42EP2, CDH6, CDK17, CDKL5, CENPC, CENPS, CHMP1B, CHN2, CLDN7, CLN3, CNDP2, CNPY2, COASY, COL8A1, COPB2, CREB1, CREBBP, CREBZF,
CROCC, CSRP1, CYLD, CYP17A1, DAXX, DCTN1, DEGS1, DHRS2, DIAPH1, DLEC1, DMAC2L, DMP1, DNAH9, DNAJC1, DNM3, DPYSL3, DUSP10, DVL2, ECD, EDNRB, EIF4A1, EIF4ENIF1, ELAVL1, EML3, EP300,
EPB41L2, EPO, EPX, ESR1, EVA1B, EVX1, EXOSC4, FCER1G, FHL1, FKBP4, FLRT2, FOXD2, G3BP1, GCH1, GFAP, GNAS, GNG11, GOSR2, GPD2, GPR161, GRIN1, GTF2A1, H1-1, HIC2, HLF,
HNRNPH3, IARS2, IFNA2, IKBKE, ITFG2, ITGB5, JUN, KIF2C, LRP10, MROH9, MTDH, NCK2, NIT1, NNT, NPRL2, NRAS, NRG1, OARD1, OXCT1, PAK6, PIK3R4, PLS1, PPAT, PRDX6, PRR7,
PRSS23, PTK2B, QKI, RAB11B, RAB21, RAE1, RUVBL1, SH3BP5, SMNDC1, SPAG7, STAT5B, TMCO1, TRAPPC6A, TXNL4B, USP6NL, UTP25
